Organism: Mus musculus
Source: Enrichr library RNAseq Automatic GEO Signatures Mouse
Set type: genes differentially expressed between conditions of a GEO RNA-seq study

Up-regulated or higher (250):
Wdr35, Mplkipl1, Aebp2, Ace, Atosa, Eme1, Gm3002, Ldha, Pdia3, Zfp593, Gm5869, Cd80, Rtkn, Angptl2, Gm43720, Ezh2, 2810047C21Rik1, Gm14292, Mcm3ap, Cd109, Ctnnd1, Tmem185b, Gm14406, Gm6055, Galnt6,
Usp44, Rmnd5a, Pla2g4f, Serpine2, Gm37240, 1700022A21Rik, Mdm4, Sdc4, Glp1r, Gpx2-ps1, Uso1, Tmt1a2, Cyyr1, Gria3, Acad11, Nprl3, Mmp25, Sema5b, Ano3, Gm7972, Slc66a3, Tap1, Zfp365, Prps2, Psrc1,
Azin2, Or5w22, Gpx3, Gm14150, Map2k4, Fam120b, Ftl1, Psmc3ip, AC139131.1, Atp9a, Pde1c, Selenoh, Uvssa, Casz1, Gm12879, Gm10076, Rsu1, Nktr, Trim7, Lrp1, Pierce1, Mrip-ps, Suclg2, Gm6139, Srgap3,
Ptma, Sdc1, Myh7, Gm20716, Psmg2, Hspb9, Plod2, Ncoa4, Apaf1, Fam162a, Hcn2, Zyx, Hdgfl3, Ctc1, Ggact, Socs3, Ptp4a3, Sgsm2, Gm3264, Cltb, Slc11a1, mt-Co2, Sfn, Phc1, Zfp423,
Ccng1, Ror2, Gm28438, Igdcc4, Gm17147, Mab21l3, Adamts10, Pof1b, Shank2, Nap1l1, Cachd1, Tfpi, Anxa8, Rfx2, Upp1, Gaa, Rab27a, Ece1, Trp73, Zmat3, Slc12a8, Scn3b, Htatip2, Gm5903, Tuba3a,
Gm5254, Prmt8, Hcrtr2, Ten1, RP23-413O13.1, Gm5575, Mef2b, Nphp1, GM42742, GM10721, Cebpb, Ankrd23, Gfra2, Apbb2, Uhmk1, Btbd19, Gm13034, Lzic, Perp, Akr1b10, Hsp90b1, Mtf1, Dhx16, Dapk1, Srgap2,
mt-Nd6, Gm12918, Fbxw9, Gm15097, Cox5b-ps, Arap2, Synm, Galnt16, Txnip, Rad50, Camsap3, Gm15429, Trp53i11, Pcyt1b, Epha2, Zfp1009, Fcgbpl1, Vmn2r-ps20, Rnf113a2, Nudt14, Rps7-ps3, Llph-ps2, Lrrc51, Vegfc, Gm12191,
Ccdc138, Hnrnph1, Kin, Kcnj14, Rps25, Itgb4, Amd-ps3, Plekhg1, Rasa4, Septin9, Piezo1, Eif4g3, Ercc5, Gm9892, Inhbb, Ranbp1, GM10722, Ap3m1, Zscan29, Dstn, Cdc42bpg, Gask1b, Ptpn14, Rbm48, Ddit4,
Ap2m1-ps, Mrps27, BC005537, Pfkl, Pakap, Btg2, Ddr2, Mtcl2, Slc45a3, Snapin, D17H6S53E, Slirp, Rpgr, Cripto, Cenpt, Rit1, Gm15387, Ptrhd1, Gm45213, Slc6a8, Matn1, Fuca1, BC026585, Trp53inp1, Mmrn2,
Mdm2, Gm9517, Cfap43, Ppard, Tmem167, Rpl10, Man2b1, Kalrn, Hmces, Peg10, Gm45208, Plk2, Bet1l, Nkx6-2, Rimbp3, Tet2, Ddah1, Slc4a8, Apoo-ps, Gm6741, Tbc1d8, Gbx2, Gm27021, RP23-218K15.5, Cpt1c

Down-regulated or lower (250):
Msc, Abtb2, Klhl13, Birc7, Iars1, Prl8a1, Rps12, Gm21974, H4c8, Tor4a, Gm3373, Vwa8, Dpysl4, Mid1ip1, Rps2-ps6, Fancc, Gm28778, Surf2, Zfp513, Amer1, Nt5m, Abcb6, Oxct1, H4c3, Klc4,
Mthfd1l, Bend4, Appbp2, Naaa, Mrpl22, Gm10146, Lsr, Cds2, Ahnak, Rpsa-ps9, Gjb3, Abtb1, Chchd2l2, Reps1, Phf2, Mrps24, H2bc12, Ccdc8, Cpne1, D030056L22Rik, Ift70a2, Gprc5c, Gm9285, Kcnh3, H2bc3,
Tbc1d9, Dcaf12l1, Ddx3y, Klhdc10, Ctbs, Gm7336, Agpat3, Gm12241, Lnx1, Ubc, Klhl21, Slit2, Pdcl, Krt17, Gm21451, Bag4, Hsd17b13, Oas1d, Arhgef2, H4c12, Srp54a, Rab11fip3, Psd3, GM43738, Tmppe,
Lrrc8d, Slc30a3, H2ac18, Aard, Acot3, B4galnt1, Far1, Plxna3, H2ac23, Ppfia1, Chst15, Gm6682, Erdr1x, Dact2, Pcsk1n, Oas1c, Nfkbia, Slc38a1, Wfdc2, Nefm, Gm20431, Rimklb, Pgam1-ps2, Nrp2, Nup62cl,
Pdp2, Cga, Rgcc, H4c1, Six4, Rp2, Zswim5, Zfp622, Pcmt1, H1f3, Irs2, Asns, Amd1, Csnk2a1-ps3, Arhgap32, Mars1, Nwd1, Llgl2, H2ac25, Peli3, Vldlr, H2bc7, Gm6158, Ackr3, Cpt1b,
Tppp, Phgdh, Zc3h3, Gm15645, GM20721, Gm7324, Rplp0-ps1, Gm3558, Gm26566, Hsdl1, Gm2a, GM10718, Sec24d, Hmox1, Gm29216, Lag3, Gm42878, Gm3052, Samd4, Rpl27-ps3, Lipo3, Gm7887, Gm12245, Pramel30, Lefty1,
Pdpk1, H2bc8, 4932414N04Rik, H3c2, Ppm1h, Dynlt1b, Fbxo31, Rtl8a, Pck2, Lefty2, Coro2b, Usp9y, Timcc-ps1, Tubb2a, Sptbn2, Gm6611, Naif1, Sirt6, Gm8730, Creg1, Pmel, Bcor, Gm9625, Rras2, Adnp,
Abt1, Nr0b1, H2bc22, Serpinb9b, Gm11870, Gm20537, Gm13142, Dennd2d, Nphs1, Dus3l, Slc23a2, H3c7, Kpna2, H3c6, H2bc4, Gclm, Acss1, Ccdc107, Gm14444, H2ac10, Nr2f6, Rpl10-ps3, Gldc, H3c10, H4c16,
Gm7658, Apbb1, Pja2, Lrp2, GM20503, Med12l, Ubr4, H3c15, Gm15459, Ninj1, Hspa8, Rfx3, Armcx4, Gm3696, Gcat, Gm26920, Cdk5rap2, Atp8b2, Kit, H2ac7, Gm20949, Mvb12a, H2ac13, Psat1, H4c11,
H2ac4, Fut9, H2ac11, Gm10177, Hmga1b, Dsg2, Mxra8, Hspa1b, H4c4, Foxn3, Zbtb21, Colgalt1, Bahcc1, Nf1, Gpd1l, Plagl1, Egfl7, Gm2237, Tbc1d2b, Gm13991, Lrrc31, Zfy1, Vwf, Shroom4, Arxes2

Gene list: Specificity Propagation Pericentric H3S10P GSE67133 1
Study: GSE67133
